CPC004 VCAP 24H-geldanamycin-10.0
Homo sapiens, Enrichr library LINCS L1000 Chem Pert

Set type: genes differentially expressed after treatment with a drug or compound
Resource: https://clue.io/

Up-regulated or higher (51):
CRYZ, AMOT, SPRED2, RITA1, PKP3, BLOC1S1, GFOD1, NRTN, CACNA1D, AP3S2, AMPD2, SLC3A2, ACKR4, CD4, LINC00574, PLXNA1, HESX1, IQGAP1, DPM2, ZNF589, DUT, CETN1, CCNA2, POLG2, KLHL21,
NRSN2, ATP2B1, CD59, KYAT3, TAX1BP1, BTG3, CD40, ZNF586, CNDP2, ATP13A1, EIF1AX, CEP104, PPARG, NREP, LDB3, POLD4, CHD5, HSPH1, CYP2A7P1, AK2, CDC14A, DLGAP1, CDC5L, DPM3, CD80,
DTL

Down-regulated or lower (95):
ACTB, ADCY1, ADGRE3, AGFG1, AGK, ALDOB, AMBRA1, AMD1, AMH, APOE, ARAP3, ARHGAP26, ARID5B, ARL1, ASPH, ASTN1, ATP2B2, ATP2C1, ATP6V1D, ATRX, BCL6, C7, CACNG1, CAPN2, CASP3,
CASP7, CCNK, CD320, CD3E, CDC25A, CDCP1, CETN3, CHMP6, CHRNA4, CNOT4, COASY, COBLL1, CPE, CPEB1, CTTN, CYP51A1, DCAF6, DCAKD, DKC1, DNAJC9, DOK1, DPP6, DPT, DUSP3, EIF1,
EIF4EBP1, FEN1, FKBP4, FLI1, FOLH1, FTCD, FXYD3, GABRG2, GART, GJB5, GNA11, GPRC5B, GRAMD4, GTF2E2, GUCY1A2, H2AC4, H2AC6, HDGFL3, HGF, HMBS, HPCA, HSPG2, HUS1, IKBKE, IL1B,
ITGB4, JADE2, KRT6A, MBNL2, ME2, MICALL1, NALF2, NPC1, PHACTR1, PRKACA, PTPRC, RFX5, RRP12, SHLD2, SKIC2, SMNDC1, TANK, TGFBR2, TNIP1, UBE3C
